Timp3 Clock-Controlled Susceptibility Uv-Induced GSE98900 1
Homo sapiens, Enrichr library RNAseq Automatic GEO Signatures Human

Study: GSE98900
Set type: genes differentially expressed between conditions of a GEO RNA-seq study

Up-regulated or higher (250):
ABCA1, ABI2, AC011330.5, AC092835.2, ADAM10, ADAM19, ADIRF, AMOT, ANKRD33B, ANKRD36C, ANO1, APOBEC3B, APOBEC3C, ARL2BP, ARL6IP6, ARPIN, ATL3, AXL, BAG5, BDKRB2, BHLHE41, BMS1P3, BPNT2, BRWD3, BST2,
C18orf54, C1R, CA2, CALD1, CALHM2, CBX1, CCDC112, CCND1, CCSAP, CD109, CDC25B, CDCA4, CEP68, CIART, CLASP2, CLOCK, COL12A1, CORO2A, CRIP2, CSPG4, CYBRD1, CYGB, CYP24A1, DCBLD1, DCK,
DCUN1D1, DDI2, DDX60, DGUOK, DKK1, DNAJC16, DOCK5, DSG2, DSG4, DTX3L, EFCAB3, EFEMP1, ENC1, ESPL1, ETV4, FAM86B2, FGFR2, FHL3, FN1, FRG1KP, FYCO1, G0S2, G3BP1, GALC, GALNT5,
GCNT1, GDF11, GDPD5, GJA5, GLUD1, GNAI2, GNB4, GXYLT2, HACD4, HIP1, HNRNPA1P33, HSF2BP, IARS2, IFITM1, IFNK, IGFL1, INHBA, IRF6, ISCA1, ITGAV, KCTD9, KDSR, KIAA1549L, KIDINS220, KITLG,
KLF12, KRT15, KRT19, KRT8, KRTAP2-3, L1CAM, LAMTOR1, LIFR, LOXL2, LTBP2, MAN2B2, MATCAP2, MDFIC, MELTF, MMP2, MMRN2, MOB3B, MPDZ, MTMR9, MTUS1, MXRA5, MYLK, N4BP2, NACAD, NADK,
NECAP2, NEK7, NF1, NGFR, NHS, NINJ1, NIPAL2, NIPSNAP3A, NLN, NPR3, NR1D1, NRBP2, NXPE3, NYAP1, OCRL, OGFRL1, OPN3, OR2C3, OTUD4, PAQR8, PATZ1, PCGF5, PCLAF, PGGHG, PGM2L1,
PHYH, PKD2, PLEKHA3, PLEKHA8, PLPP2, PPP1R12A, PPP4R3B, PTPN9, PXYLP1, RAB14, RAB26, RAVER2, REEP2, RGCC, RIOK3, RIPOR3, RMDN3, RNF138, RNF152, ROGDI, RP11-1280N14.3, RP11-717K11.2, RP5-1022E24.6, RSPH3, SAMD11,
SCAMP1, SCG5, SDC1, SEMA3C, SERPINE1, SGCB, SH3TC2, SHOC2, SLC15A3, SLC16A2, SLC2A12, SLC2A4RG, SLC43A2, SLC7A11, SMAD2, SMCHD1, SNX30, SORL1, SPATA20, SRI, SRPX, SSPN, ST3GAL4, ST6GALNAC5, STEAP3,
STON1, SYT8, TBC1D2B, TEF, TESMIN, TFCP2L1, TGM2, THAP12, THAP5, THBD, THBS1, TLR5, TMEM123, TMEM87B, TMSB15B, TNFRSF10B, TNFRSF21, TNFSF10, TNS1, TPD52, TRAK2, TRERF1, TRIM22, TRIM47, TRIM5,
TSC22D1, TSPYL1, TUBB3, TVP23B, TWF1, TXNDC12, UGDH, UNGP3, UPK3B, USP12, USP45, VAMP3, VEZF1, VKORC1L1, VWDE, WDR44, XAF1, YEATS2, YEATS4, ZBTB8A, ZCCHC10, ZFP90, ZMAT3, ZNF639, ZSCAN31

Down-regulated or lower (250):
BARX2, NDRG4, ABHD16B, PPM1F, PITPNC1, SDF2L1, SNCA, SLC37A2, ADPRS, WDFY2, CEBPD, HDHD3, GK, CDS1, SLC5A8, NSF, DHRS13, GCH1, SENP3-EIF4A1, ARL1, RP11-15J10.1, TMPRSS15, KSR1, PAQR5, STX19,
SERPINB8, GMPPA, SYNGR1, JPH1, STK40, DDIT3, HPSE, CCNC, PRELID1, DPM2, GNPTG, LYSMD3, CTNNBIP1, MBTPS1, CERS4, ANK1, MYRFL, CASP4, MCFD2, RLIG1, VGLL1, SLC36A1, TIMCC, CDK2AP2, AKIRIN1,
FAM3D, MAGIX, C1D, CD177, CLCN3, PAG1, TAGLN, DIRC3, SEC61B, NOP10, B4GALT3, TGM3, HMOX2, ANAPC13, FAM32A, RHOB, SLK, CHFR, GSDMC, ARMCX3, SDR39U1, GMPPB, TUBB2A, LINC03040, CPNE8,
MUCL1, MYRF, RBPJ, LRRN4CL, EGF, NEU1, CYFIP2, BOD1, RP11-134F2.8, SAMD5, NRBF2, PRR9, FAM110C, CENPT, AL021546.6, CYRIB, RCAN1, TEX101, HK2, GGCT, PLA2G4D, DCDC2, ALDH1L1, PDIA5, E2F2,
PNP, IL38, IGF2, MAPKAP1, PDIA4, AMDHD2, INSC, SOX7, H3C4, PJA1, JMJD7, FRY, PI3, C6orf120, TPPP3, WFDC5, ANKRD22, UBE2F-SCLY, MED8, SRD5A3, SMAP1, BSPRY, ACAA1, SLC39A2, FBXL15,
SPRR1B, AGR2, SH2D5, H3-3A, IL6R, AC026348.1, OSTM1, PFDN2, SMIM29, CALU, PLA2G4E, RAB24, ANKRD52, IL36G, MDFI, SPRR1A, COPE, GJB6, FABP5, ARL4D, ST3GAL6, NGRN, PTGS2, STEAP1B, AMN,
C1orf210, SPRR4, GALE, TRAPPC3, SORD2P, SPHK2, IGFL2, ARLN, SLC28A3, KRTDAP, TRAFD1, TOR4A, TMPRSS11E, KRT16P2, PPIB, TRMT112, CTC-518B2.8, ELF5, C12orf56, WDR1, NRAS, SORD, SEC61G, FAM162A, RTCB,
MYZAP, TOP1, ARG2, WSB1, ISM1, SUCO, DHRS9, RGS2, EGLN3, CYP2C18, EHBP1L1, TM4SF19-DYNLT2B, FGD3, TM4SF19, LIPK, HSPA13, TMEM208, PLA2G3, SLC6A6, SLPI, TECRP1, FAM174A, CHP2, MLIP, CSTB,
BEX3, PDCD6, SESN1, NUS1, KRT16P1, RABGGTB, ABCA12, MORN3, TAPT1, RND1, CNDP2, BAMBI, S100A9, SPINK6, RP11-471N19.1, STX3, PTPMT1, MYPN, FXR2, RCHY1, CREG1, TMPRSS11A, ZNF593, KRT10, RELL2,
RFK, COX17, CORO1B, BANF1, HYOU1, TMEM238L, MET, SPCS2, BPIFC, LIPN, SRPRA, SPIN4, STX12, C1orf122, TNC, NUCB2, UCHL3, FARP2, VAMP7, ABCG4, FABP5P7, GSDMA, MAP2K4, CALB2, TTC39A
